Gene set: hydrocortisone DB00741 human GSE7890 sample 2751
Species: Homo sapiens
Database: Enrichr library Drug Perturbations from GEO
Study: GSE7890
Set type: genes differentially expressed after treatment with a drug or compound
Resource: http://www.ncbi.nlm.nih.gov/geo/

Up-regulated or higher (305):
ACSL1, ADAMTS1, ADD3, ADH1B, ADH5, ADI1, ADM, ANGPT1, ANLN, ANP32B, ANXA2, ANXA2P2, ANXA6, AOX1, APCDD1, APOD, ARL6IP1, ARL6IP5, ATP5F1A, ATP5F1B, ATP5MC3, ATP5ME, ATP5MK, ATP5PD, BEX3,
BZW1, C15orf61, C3, CAV1, CCBE1, CCN4, CCNG1, CCT2, CCT3, CDIPT, CEBPD, CHCHD2, CKS2, CLEC3B, CNBP, COL8A1, COPS8, CORO1C, COX5B, COX6B1, COX6C, COX7C, COX8A, COXFA4, CPM,
CRISPLD2, CRYAB, CRYBG1, CTSC, CYB5A, CYBRD1, DAD1, DBI, DCN, DEK, DKK1, DNAJB4, DPM1, DPT, DUSP1, EBPL, EEF1B2, EIF3CL, EIF3E, EIF3H, EIF4A1, ELOB, EMP1, EPS8, ERRFI1,
FAU, FBL, FBLN1, FBLN5, FBN2, FKBP5, FOXO3, GAS6, GDI2, GLRX, GLUL, GPHRA, GPHRB, GPX1, GPX3, GSTO1, H2AC19, H2AC6, H2AZ1, H2BC12, HADHB, HINT1, HMGB2, HMGN2, HNRNPA1P10,
HPS5, HSD17B11, HSP90AB1, HSPA2, HSPD1, IFITM1, IFITM2, IFITM3, IL1R1, IL6ST, IRS2, ITGBL1, KARS1, KDELR3, KPNA2, LAMA2, LAMB1, LAMC1, LDHB, LINC00968, LOC100505584, LPAR1, LTBP1, MAD2L1, MGST1,
MME, MORF4L2, MPLKIP, MRPL18, MRPL3, MRPL32, MRPS21, MT-CO2, MT1E, MT1F, MT1G, MT1H, MT1HL1, MT1M, MT1X, MT2A, NABP1, NACA, NBPF14, NBPF15, NDUFA1, NDUFB5, NEDD8, NEXN, NFIL3,
NFKBIA, NFXL1, NID1, NME1, NNMT, NPM1, NPTX2, NR2F1, NSA2, OST4, PABPC4, PALLD, PALM2AKAP2, PARK7, PBK, PCNA, PDLIM1, PFDN5, PHB2, PIK3R1, PNRC2, PPA1, PPIA, PPP1CB, PPP1CC,
PRDX1, PSMA1, PSMA6, PSMB4, PSMD8, PSME1, PTGER2, PTMA, PTTG1, PTX3, QARS, RAB13, RAB9A, RACGAP1, RACK1, RAN, RARRES2, REV3L, RGCC, RHOBTB3, RNASE4, RPL10A, RPL11, RPL12, RPL13,
RPL13A, RPL14, RPL15, RPL17, RPL18, RPL18AP3, RPL19, RPL21, RPL22, RPL22L1, RPL23, RPL23A, RPL24, RPL26, RPL27, RPL29, RPL3, RPL30, RPL31, RPL32, RPL34, RPL35, RPL36, RPL36A, RPL36AL,
RPL4, RPL5, RPL6, RPL7A, RPL8, RPL9, RPLP0, RPLP0P6, RPS11, RPS14P3, RPS15, RPS17, RPS18, RPS19, RPS2, RPS21, RPS26, RPS29, RPS3, RPS3A, RPS4X, RPS5, RPS6, RPS7, RPS9,
RPSA, RRM2, SAA2, SAMHD1, SEC22B, SELENOP, SERPINF1, SLC25A3, SLC25A5, SLC38A2, SNHG1, SNHG6, SNRPD2, SNRPG, SOD1, SRGN, SSB, SSR4, STARD7, STEAP1, STMN2, TCEAL1, TCEAL4, TCEAL9, TGFBR2,
TGFBR3, TIPARP, TMA7, TMEM123, TMEM45A, TMSB10, TMT1A, TNS3, TOMM5, TOP2A, TRAM1, TRNP1, TSC22D3, TUBA1C, TWIST1, TXNIP, TXNRD1, TYMS, UBA52, UBE2C, UGP2, UQCRH, UQCRQ, USP53, VGLL3,
WBP1L, YBX1, ZEB1, ZFAS1, ZFP36L2

Down-regulated or lower (295):
EFEMP2, MYDGF, PGAM1, KIAA1191, PRNP, ZNF281, CCNI, COL3A1, EEF1A1P9, GARS1, MICAL2, HOXC6, PFKFB3, UAP1, P4HA1, MT-ATP6, RDH10, PEBP1, HLA-C, ZYX, NTM, PSPH, RTN4, MEIS2, TPI1,
RND3, VIM, DKK3, DRAM1, CSRP2, CXCL12, LOX, ACTN1, RALA, JUND, COMP, SPOCK1, PAMR1, GREM2, PSAT1, ARLN, MN1, LOXL1, ID1, SEPTIN11, CXXC5, CD63, S100A4, HTRA1, VCAN,
CLIC1, CLDN11, IGFBP5, ECM1, YAP1, TNFRSF11B, COL1A1, CD99, LOXL2, ARPC1B, SFRP2, ELN, F3, HSPA1A, CYP1B1, MALAT1, HSPG2, FBN1, PFN1, TIMP2, PDIA3, TENT5A, SDF4, RNASEK, CLMP,
TENM2, TFPI2, GDI1, ARPC2, VEGFA, POSTN, C12orf75, FNDC1, PPP1R3C, SPARC, ARRDC3, PPIC, SGCD, GBE1, TSPAN13, RAB6A, ITGA11, CTSA, HAPLN1, PTPN14, RFLNB, SHISA5, FLNA, FOXD1, CDH2,
PCDH18, ERP29, IGFBP4, AEBP1, TPM1, SERPINH1, FAT1, PAM, UBE2E3, COL1A2, GANAB, ISLR, LAMP1, ALDOA, RP9, FLRT2, VEGFC, CCND1, FZD7, PRDX6, PEA15, VAT1, HERPUD1, PTGIS, MYL9,
KLF4, BNIP3L, TPT1, COLEC12, SOX9, MRC2, TNC, CALR, PPIB, ID3, P4HB, COL5A2, RASA1, THY1, SERPINE1, CDC50A, SEC61G, NT5E, HLA-B, PLOD1, CCN2, OAZ1, SULF1, LUM, TNFRSF12A,
THBS1, MFAP2, TMEM158, FAP, EIF1, NUCB2, CALU, IER3, OS9, SOCS5, TMEM47, PLOD3, PGK1, DDOST, HMCN1, CAPNS1, LOC100507165, TRIB3, IGFBP6, DYNLT1, ID2, HNRNPA3, CD151, AMIGO2, MIR100HG,
TIMP1, CEBPB, NDRG1, SERTAD2, MIF, CD81, UBL3, VKORC1, MMP1, LARP6, RNF11, FBLN2, XPOT, MFAP5, VASN, SERINC1, GREM1, PLIN3, NEK7, ALDH1A3, CYB5R3, SLC1A5, TUBA1A, COL4A2, CD44,
SLIT2, GJA1, DAB2, ADRA2A, FRMD6, HSPA5, COL6A3, NR1D2, PCDHGA12, CRABP2, MTCH1, PSG5, CH25H, MT-ND2, B2M, FGF2, TAGLN, APP, GPI, TMEM200A, MTHFD2, METRNL, DPYSL2, BNIP3, EFEMP1,
PKM, TCEA1, FGF7, TPBG, COL15A1, CFL1, GLIPR2, LIMA1, LDHA, S100A11, MXRA5, TGFBI, CKAP4, PPDPF, LTBP2, SLC25A6, SERPINE2, TPM2, FTL, MT-ND4, RCAN1, BGN, LRRC15, CDK2AP1, PLOD2,
FHL2, CPE, HLA-A, IARS1, GABARAP, OSBPL8, TIMP3, YWHAG, RPN2, APCDD1L, RGMB, ITGB1, NREP, SLC7A5, APLP2, HAS2, COL6A2, ACTN4, TMSB4X, NPTN, ANXA5, ITM2B, PRDX4, COL5A1, IGFBP3,
PLEC, MT-CO1, P4HA2, ADAM12, PDGFC, SH3BGRL3, MMP3, MARCKS, NR3C1, FKBP9, MMP2, CAVIN1, THBS2, ACTB, HSP90B1, PSAP, FST, SNX9, ACTC1, NIBAN1
